# Minodronic acid_AN3 CA

Organism: Homo sapiens
Source: Harmonizome dataset Tahoe Therapeutics Tahoe 100M Perturbation Atlas
Set type: drug perturbation
Association: gene-drug perturbation associations by differential expression of gene following drug perturbation
Measurement: gene expression by RNA-seq

Minodronic acid perturbation in AN3 CA cell line (Tahoe Therapeutics)

Increased expression (100):
- MEST (mesoderm specific transcript)
- VEGFA (vascular endothelial growth factor A)
- EEF2 (eukaryotic translation elongation factor 2)
- GAPDH (glyceraldehyde-3-phosphate dehydrogenase)
- TMSB4X (thymosin beta 4 X-linked)
- PABPC1 (poly(A) binding protein cytoplasmic 1)
- THSD4 (thrombospondin type 1 domain containing 4)
- FN1 (fibronectin 1)
- PRELID2 (PRELI domain containing 2)
- PEG10 (paternally expressed 10)
- MYH9 (myosin heavy chain 9)
- H1-4 (H1.4 linker histone, cluster member)
- HSP90AB1 (heat shock protein 90 alpha family class B member 1)
- HNRNPA1 (heterogeneous nuclear ribonucleoprotein A1)
- RPL3 (ribosomal protein L3)
- H1-2 (H1.2 linker histone, cluster member)
- LOC112694756 (uncharaterized LOC112694756)
- PKM (pyruvate kinase M1/2)
- EEF1A1 (eukaryotic translation elongation factor 1 alpha 1)
- UBR4 (ubiquitin protein ligase E3 component n-recognin 4)
- EGFR (epidermal growth factor receptor)
- SFTPA2 (surfactant protein A2)
- GSE1 (Gse1 coiled-coil protein)
- SET (SET nuclear proto-oncogene)
- PCDH7 (protocadherin 7)
- VIM (vimentin)
- NONO (non-POU domain containing octamer binding)
- EIF4G2 (eukaryotic translation initiation factor 4 gamma 2)
- SMC1A (structural maintenance of chromosomes 1A)
- LINGO2 (leucine rich repeat and Ig domain containing 2)
- COL5A2 (collagen type V alpha 2 chain)
- RAD51B (RAD51 paralog B)
- SRRM2 (serine/arginine repetitive matrix 2)
- FOXP1 (forkhead box P1)
- FBXL7 (F-box and leucine rich repeat protein 7)
- HYOU1 (hypoxia up-regulated 1)
- PDE10A (phosphodiesterase 10A)
- NUMA1 (nuclear mitotic apparatus protein 1)
- ACTG1 (actin gamma 1)
- APLP2 (amyloid beta precursor like protein 2)
- TUBB (tubulin beta class I)
- ITGAV (integrin subunit alpha V)
- ZNF516 (zinc finger protein 516)
- ANKRD17 (ankyrin repeat domain 17)
- NFIB (nuclear factor I B)
- DOCK1 (dedicator of cytokinesis 1)
- DBN1 (drebrin 1)
- HNRNPA2B1 (heterogeneous nuclear ribonucleoprotein A2/B1)
- EEF1G (eukaryotic translation elongation factor 1 gamma)
- TOP2A (DNA topoisomerase II alpha)
- HSPA8 (heat shock protein family A (Hsp70) member 8)
- KCNE4 (potassium voltage-gated channel subfamily E regulatory subunit 4)
- SPTAN1 (spectrin alpha, non-erythrocytic 1)
- BRD2 (bromodomain containing 2)
- LDHA (lactate dehydrogenase A)
- NIN (ninein)
- DDIT4 (DNA damage inducible transcript 4)
- P4HB (prolyl 4-hydroxylase subunit beta)
- PDE4D (phosphodiesterase 4D)
- TBC1D5 (TBC1 domain family member 5)
- TPI1 (triosephosphate isomerase 1)
- RPL35 (ribosomal protein L35)
- IGFBP3 (insulin like growth factor binding protein 3)
- WWOX (WW domain containing oxidoreductase)
- RPL4 (ribosomal protein L4)
- RPL7A (ribosomal protein L7a)
- DDX39B (DExD-box helicase 39B)
- RPS3 (ribosomal protein S3)
- MPRIP (myosin phosphatase Rho interacting protein)
- ASPH (aspartate beta-hydroxylase)
- MYH10 (myosin heavy chain 10)
- DST (dystonin)
- NRDC (nardilysin convertase)
- ZNF638 (zinc finger protein 638)
- TBX2 (T-box transcription factor 2)
- SEPTIN11 (septin 11)
- PLEC (plectin)
- LRBA (LPS responsive beige-like anchor protein)
- SON (SON DNA and RNA binding protein)
- EGR1 (early growth response 1)
- HUWE1 (HECT, UBA and WWE domain containing E3 ubiquitin protein ligase 1)
- POTEF (POTE ankyrin domain family member F)
- TSHZ2 (teashirt zinc finger homeobox 2)
- TXNRD1 (thioredoxin reductase 1)
- LAMC2 (laminin subunit gamma 2)
- BCOR (BCL6 corepressor)
- CHD3 (chromodomain helicase DNA binding protein 3)
- LMO7 (LIM domain 7)
- DCBLD2 (discoidin, CUB and LCCL domain containing 2)
- SUPT5H (SPT5 homolog, DSIF elongation factor subunit)
- NFE2L1 (NFE2 like bZIP transcription factor 1)
- CBX5 (chromobox 5)
- HSPD1 (heat shock protein family D (Hsp60) member 1)
- SERPINH1 (serpin family H member 1)
- R3HDM2 (R3H domain containing 2)
- MSN (moesin)
- SPTBN1 (spectrin beta, non-erythrocytic 1)
- CALR (calreticulin)
- CHD4 (chromodomain helicase DNA binding protein 4)
- BPTF (bromodomain PHD finger transcription factor)

Decreased expression (100):
ZEB1, ERBIN, QKI, GOLGA4, JMJD1C, ZNF292, ZFAND3, FBXO11, KDM5B, AFF4, ANKRD12, NIPBL, MKLN1, RPL35A, MGP, MED13L, AP3B1, NFAT5, CTBP2, MICU1, TPK1, REV3L, PHF3, TRPM7, KMT2C,
TAF1D, ARID2, RHEB, OGA, PUM2, MAP4K5, SBF2, SEPTIN7, TBL1XR1, SIK3, PLEKHB2, IGF2R, IER3, ZMYM2, MEF2A, YES1, TRA2A, ANKHD1, RNF130, PRKG1, HMGA1, MARCHF6, PARD3, ARL6IP1, KMT2E,
TSC22D2, KANK1, SSBP2, PAN3, ARID4B, NT5C2, SENP6, DYRK1A, POU2F1, SRPK2, ARHGAP12, CANX, RPS24, SPPL3, WSB1, MT2A, RBM25, GTF2IRD1, PRRC2C, USP15, TUT4, CDK13, ZFHX3, GPHN, NCOA1,
ITSN2, CERT1, USP3, FGFR1, NAMPT, RLF, ITGB1, ACVR1, LCORL, RAB7A, NAP1L1, DENND4C, RABGEF1, UBE2D2, PTP4A2, PHTF2, FNIP1, RBM33, TAB2, ZMIZ1, RBM27, TTC3, ATP8A1, PIAS2, MYOF
